Organism: Homo sapiens
Source: Harmonizome dataset LINCS L1000 CMAP CRISPR Knockout Consensus Signatures
Set type: gene perturbation
Association: gene-gene associations by differential expression of gene A following perturbation of gene B
Measurement: gene expression by L1000 assay

Increased expression (250):
CHP1, IFIT1, CXCL8, PTGS2, IFI6, H1-2, ATF3, NVL, TFPI2, KLF9, PRAME, PRKAR2B, S100A9, FN1, FOSL2, AKAP9, FRS2, AQP3, USP3, MBOAT7, CLCA4, NR4A2, ZIC1, GDF15, VEGFA,
HOXB7, ARPP19, STC1, ISG15, CA12, BPHL, EIF5A, HSPB1, CXCL1, DDIT3, PRR7, TGFB1, H2AZ2, DHRS9, NETO2, S100A10, YBX3, SCARB2, CITED2, ZNF394, UCP2, MAFB, PI3, BLTP2, NAMPT,
RSAD2, PFN2, IFI44, S100A8, DHDDS, TMEM158, CAPNS1, PLEKHB2, MX2, IFI44L, PTP4A1, TOMM20, LGALS13, WASL, HERC6, MDM2, SNHG32, MMP9, IL1RN, CNPY3, GRN, IFI27, IVNS1ABP, PPP1R1A, ATP6V1E1,
MUC4, BID, MX1, PODXL, GPRC5A, TNNT1, PSAP, DBT, MGAT4A, CPM, ARHGEF3, SERPINH1, RIOK3, SINHCAF, BSG, JUNB, RHOB, KCNN2, AP1S1, GABARAPL1, TMOD1, BST2, SAT1, ADGRF5, INPP4B,
PROM1, FCGBP, CA4, S100A7, NREP, SOD2, CD177, MAFF, SSR3, LITAF, S100A14, NPIPB3, LCN2, MAOA, TMEM164, UBE2L6, CD14, EEF1A2, TNFSF10, PITPNC1, IFIT3, LGALS9, TNIP1, BCL3, PHACTR1,
CAMK2N1, BAMBI, XAF1, ERAP2, KLHDC3, ELOVL2, PLP1, NFIL3, STOM, XIC, HNRNPL, NMD3, KLHL24, GLUL, CST1, TFF1, TPM4, NEAT1, KDM5B, ATP6V1F, TAGLN2, NR1D2, IFITM3, DNAJC3, ADM,
NRN1, PCGF2, OLFML2A, IGFBP4, AP1S2, PPP1R15A, KRT13, TBC1D31, GANAB, COPS2, MT1X, PRRG4, SHTN1, WDR26, SNX10, HSPA1A, ADCY1, TWIST1, PKM, CSRP2, OBSL1, TBX2, MAGEA3, CASP7, PTMS,
SERINC1, PGCKA1, TCTA, MEN1, HCK, DNAJC2, SORT1, PLPPR4, RGS10, MS4A12, CEBPB, ST3GAL6, CST3, PPDPF, MMP11, SLC31A1, EHF, REEP1, LAMP3, ENO2, TRIB2, MARCHF6, CNIH3, TEAD1, ARID4B,
HIRA, TENT5C, MT2A, TREM1, ANGPT2, FBXO28, MXI1, SHROOM2, UGCG, RASGRP1, NUTF2, YARS1, MLF1, ZYX, JUND, ITGAM, GCNT3, LY6E, PHLDA2, AFF1, HSD11B2, COBLL1, ELL2, CALR, LYRM2,
SERPINB6, GOLIM4, OGFRL1, GALNT12, RAB13, PTBP3, GTF2H3, SELENBP1, SEMA3B, SAMHD1, DDX11, RNF19A, VAMP7, HILPDA, RCAN2, CS, ZMYM5, AHNAK, TFRC, S100B, GUSBP3, IL1R2, TDO2, TMEM255A, BEX3

Decreased expression (249):
SCGB1D2, WASHC4, KRT7, SCGB2A2, SOX9, COL14A1, RPS4Y1, PTGIS, COMP, DIPK1A, CCNB1, AZGP1, SIRT3, SORL1, ITGBL1, DLK1, JCHAIN, IARS2, HMGCS2, C7, KRT23, PCNA, SFRP4, IGF1, SERPINE2,
NTRK2, FABP4, PDGFRA, GLS, SPINK1, GAS1, ZNF423, AKR1C3, SERPINB5, MID1, PID1, GAS6, MMP2, DPYSL3, EIF1AY, CYP1B1, XYLT1, DCN, FBLN5, LEPR, TAGLN, MFAP5, VCAN, AUTS2, ALOX5,
TCF4, ID4, CPS1, NFATC3, PHYH, ARMCX2, SERPINB9, THYN1, FZD10, HEPH, SRPX, NOVA1, ELN, AKR1C2, AGT, CYB5R2, GATM, CPE, WIPF1, FST, ALCAM, VAMP1, CXCL12, PIP, RECK,
KANK1, CKS2, UGT2B28, COL4A3, ZBED2, KRT15, S100A6, RPA3, TLCD3A, KCTD12, PCP4, HYOU1, BICC1, ANO1, AGR2, PTN, CD52, TFF3, ABAT, VTCN1, EPB41L4B, LMOD1, KRT14, DCLK1, NTS,
TLE4, MYH11, AKR1C1, KCNE4, SCRG1, NT5E, ISLR, CCL21, KDM5D, PTPRD, SKP2, GAREM1, CPB1, PLAGL1, PXDN, UNG, SMCO4, FARP1, TMT1A, ACOT9, DIXDC1, ELF5, CILP, CDH17, KRT81,
NACC2, HPGD, SLIT2, GSTP1, OGN, NINJ2, PFDN4, FGFR1, GAL, SPARC, CCN2, CYFIP2, OSBPL10, CEACAM5, PLPP3, FBLN1, COLEC11, WWC3, MAGED1, MTCL1, FBN1, ID1, LTBP2, RARRES2, CPA3,
CGA, AMIGO2, NAV2, ATP10A, COBL, NEDD4, ZCCHC24, SORBS2, ASCL1, COL8A1, CLU, VEGFC, DDR2, UCHL1, ANK2, FEZ1, ARHGEF4, SH3YL1, GNA11, HAL, STAT4, RPS6KA2, SPOCK1, DRAM1, TMEM243,
FERMT1, MET, DPAGT1, POU2AF1, PDE6D, GSTA1, G3BP1, MTMR11, ST6GALNAC5, CD200, SMARCA1, RGS13, PEX3, LRP2, NFASC, TRAPPC4, MN1, CPNE1, DDX3Y, LGR5, FABP1, NUP37, FBLN2, TMCC1, PRDX4,
ANPEP, FUT8, ACTC1, COL10A1, DPYSL2, CADM1, MANF, ADCY2, HS2ST1, SCGB2A1, CLDN3, RAPGEF5, STK32B, DNAJA3, ANXA3, PAWR, EXT1, CYP27A1, CCND2, CHRDL1, ABCB6, GLB1L2, EGLN3, PHACTR2, CSRP3,
ITIH3, CAMKK2, DHRS1, REN, UQCRC1, PAH, SPINT2, ADD3, FBXO2, CAVIN3, E2F2, PTGDS, CHST15, SERPINA6, AHCYL1, MCUB, SERINC5, CEP55, AURKB, MAP7, NR2F1, BGN, HBB, PGAP2

Set: TRPV3
transient receptor potential cation channel, subfamily V, member 3. This gene product belongs to a family of nonselective cation channels that function in a variety of processes, including temperature sensation and vasoregulation. The thermosensitive members of this family are expressed in subsets of sensory neurons that terminate in the skin, and are activated at distinct physiological temperatures. This channel is activated at temperatures between 22 and 40 degrees C. This gene lies in close proximity to another family member gene on chromosome 17, and the two encoded proteins are thought to associate with each other to form heteromeric channels. Multiple transcript variants encoding different isoforms have been found for this gene. [provided by RefSeq, Apr 2012] (NCBI Entrez Gene Database, 162514)
Link: https://ncbi.nlm.nih.gov/gene/162514
